Organism: Rattus norvegicus
Source: Enrichr library DrugMatrix
Set type: genes differentially expressed in rat or human cells and tissues after a compound
Resource: https://ntp.niehs.nih.gov/drugmatrix/

Up-regulated or higher (296):
Abcb6, Acsl4, Acyp1, Adgre5, Adora3, Adprs, Alad, Alox15, Amfr, Ankrd13c, Anxa1, Ap2m1, Apoa1, Arf4, Arhgap11a, Arl5c, Arl8b, Asns, Atf6b, Atp6v0b, Atp6v1a, B3GNT1, Banf1, Baz1b, Bcas2,
Blk, Bnip3l, Bpgm, Bri3, Bst1, Btg2, Bud23, Bud31, C1h9orf40, C1qa, C1qbp, Calm2, Calm3, Carhsp1, Casp2, Cbx5, Ccdc28a, Ccl6, Ccni, Ccnt2, Cd37, Cd53, Cd74, Cdc45, Cdh1,
Cdk1, Cdkn2c, Cdkn3, Cdr2, Cdv3l1, Cenpt, Ciapin1, Cib1, Cipc, Clcn1, Clk3, Cndp1, Cnn2, Cnot10, Commd8, Copb2, Cox7a2l, Cr1l, Creg1, Cxxc5, Ddx27, Ddx54, Dennd5a, Dhrs1, Dhx38,
Dnajc9, Dusp7, Dut, Dynll1, Dyrk2, Eif3h, Eri1, Erp29, Etf1, Ewsr1, Fam89b, Farsb, Fcmr, Fem1b, Fip1l1, Fmnl3, Fn3k, Fth1, Fundc1, Gars1, Gata1, Gda, Gins1, Glcci1, Gle1,
Glod5, Glul, Gmfg, Gpsm3, Gripap1, Gsr, Gypc, H1f0, Haus4, Hdac1, Hdgfl2, Hip1r, HIST1H4B, Hmga2, Hmgb1, Hmgb2, Hmgn1, Hmgn3, Hmox1, Hnrnpk, Hp, Hspe1, Id1, Ikzf5, Isca1,
Itpa, Jak3, Jchain, Kansl2, Kcnn4, Khk, Kif15, Limd2, Lmo4, LOC100912041, LOC120102456, LOC685548, Lsm14a, Lsm5, Lsp1, Luc7l2, Lyar, Lyl1, Lypla2, Maf, Maf1, Marchf6, Marcks, Mcm4, Med1,
Med25, Mgat3, Mier1, Mmp14, Mmp2, Morc3, Mpp1, Mpst, Mrpl43, Mrps35, Mta2, Mthfd1l, Mthfd2, Mybl2, Nap1l1, Ncapd2, Ndel1, Ndufa5, Ndufb11, Nek9, Nfe2, Nme1, Nme2, Nudt16l1, Pan3,
Park7, Pcbp1, Pde4b, Pik3cd, Pkib, Pnrc1, Pnrc2, Pola2, Polr1h, Polr2g, Popdc2, Ppm1a, Ppp2r5c, Ppp3r1, Prc1, Prdx2, Prpf38b, Prpf39, Prps1, Psma1, Psmd6, Psme1, Psme2, Ptpn6, Pts,
Qki, Racgap1, Rassf5, Rbm22, Rbm3, Rbm39, Rcor1, Rfc1, RGD1561181, RGD1563521, Rhog, Rmnd5a, Rnf10, Rnps1, Rpl10, Rpl12, Rpl21, Rpl32, Rpl35a, Rpl39, Rpl6, Rps10, Rps11, Rps20, Rps3a,
Rps5, Rps6, Rps8, RT1-Da, Runx1, S100a9, Sart3, Scn4a, Sdf4, Septin1, Septin9, Sf3b2, Sft2d1, Sit1, Slc7a9, Slu7, Smap2, Smim14, Smox, Snrpb, Snrpel1, Snx2, Snx3, Son, Sox4,
Srrm2, Ssr2, St3gal6, Stap1, Stmn1, Stradb, Sub1, Syk, Syvn1, Tbca, Tcp11l2, Tfrc, Tgfbr1, Tjap1, Tle5, Tmcc2, Tmem134, Tmem263, Tmem50a, Tomm22, Tpt1, Trappc1, Trim27, Tsc22d4, Txnip,
Uba2, Ube2b, Ube2r2, Ubl3, Uqcrc2, Uqcrh, Urah, Urod, Use1, Usp33, Usp5, Washc3, Wbp2, Wdr45, Xpo1, Ybx3, Ypel3, Zfand6, Zfp36l1, Zfp36l2, Zfp414

Down-regulated or lower (304):
Abcb10, Abi1, Abtb2, Acta2, Ahcy, Aif1, Akap4, Alas2, Als2cl, Anp32e, Araf, Arap1, ARD1, Arpc1b, Arrb2, Atosb, Atp1a3, Atp1b3, Atp5f1d, Atp5mc1, Atp5mc2, Atp5mc3, Atp5mf, Atp6ap2, Atp6v1c1,
Babam2, Baz1a, Bcap31, Bola3, Brox, Btf3, C17h6orf62-ps1, C1qc, Card19, Cavin2, Cbln2, Cd36, Cd48, Cd63, Cdc25b, Cdc50a, Ceacam9, Cfl1, Chst10, Ciao2a, Cltc, Cmpk1, Cnot8, Cnppd1, Copa,
Cops9, Cox18, Cox5a, Cox7b, Crlf3, Csrp1, Ctbp1, Ctla2a, Ctsd, Ctsz, Cul3, Cxcl12, Cycs, Cyp1a1, Dapk1, Dars1, Ddx6, Degs1, Dek, Dnase1l3, Dnmt1, Dock8, Dohh, Dot1l, Dpp7,
Dstn, Dus1l, Dusp2, Eif3a, Eif5, F5, Fam120a, Fbxw5, Fcna, Fcnb, Fen1, Fermt3, Fgf9, Fgl2, Fhl1, Flna, Furin, Gabarap, Ggh, Ghdc, Gp5, Gpha2, Guk1, H2az2, Hadhb,
Hal, Hck, Hipk1, Hk1, Hnrnpa1, Hnrnpf, Hopx, Hrk, Hsbp1, Hspa5, Hspa8, Ibsp, Igfbp5, Immt, Inhbe, Inpp5b, Ip6k1, Iqgap3, Irf9, Itm2c, Katnbl1, Kcna2, Kel, Klc1, Pnp,
Kmt2b, Lage3, Lamp1, Lbr, Lcp1, Ldha, Lgals3, Lgals3bp, Lgalsl, Lig1, LOC366772, Ly86, Lyz2, Macroh2a1, Map3k12, Mbd3, Memo1, Mgst1, Micos10, Minpp1, Mki67, Mmp9, Mob1a, Mrfap1, Mrps5,
Msrb1, Mtpap, Mtus1, Muc17, Myh9, Mylk2, Myo9a, Ncaph2, Ncln, Ndufb8, Nedd4, Nedd4l, Neu1, Nisch, Nkg7, Nlgn2, Nmnat3, Nop53, Notch2, Npc2, Npm1, Nptxr, Npy, Nr1h2, Nup153,
Nxt1, Olr1, Ostf1, P2rx1, P4hb, Pabir1, Paxx, Pcna, Pdia3, Pecr, Pgap6, Pgk1, Pglyrp1, Phb2, Picalm, Pitpnb, Pklr, Plac8, Plcg1, Pmpca, Pole4, Pom121, Ppif, Ppp1r18, Ppp1r9b,
Prf1, Prg2, Prph, Prr13, Psmb7, Psmd3, Ptpn11, Ptpn18, Rab11b, Rab27a, Rab6a, Rack1, Rad23b, Rasa3, Rasgrp2, Rb1, Rbbp7, Rbm8a, Rbpms2, Rfwd3, Rita1, Rnaset2, Rnf130, Rnpep, Rpl10a,
Rpl23, Rpl29, Rps19, Rrp7a, Rsad2, S100a4, S100b, Sap30bp, Sdcbp, Sdf2l1, Sdhb, Sdhd, Sec22b, Selenof, Selenop, Sephs1, Septin5, Serf2, Sert1, Sfpq, Sh3bgrl3, Skap2, Slain2, Slc4a1, Slc7a12,
Slpi, Smad5, Snw1, Sod2, Sparc, Sparcl1, Spcs3, Srgn, Srp68, Srsf5, Steap3, Stip1, Stk10, Stk38, Stmp1, Tacr1, Tagln2, Taldo1, Tcp1, Tfdp1, Thpol1, Tk1, Tln1, Tln2, Tmed2,
Tmem14c, Tmem223, Tmem256, Tmpo, Tollip, Tpm4, Trak2, Trnt1, Tsc22d1, Tuba1b, Tubb4b, Tubb5, Txn1, Tyrobp, Ucp2, Unc119, Unc93b1, Uso1, Usp38, Usp7, Vdac3, Vim, Vps51, Vwf, Wdr1,
Wdr13, Wipf1, Zbtb7a, Zfp469

Gene set: Carbon Tetrachloride-400 mg/kg in Corn Oil-Rat-Bone marrow-0.25d
